SLC24A1
Homo sapiens, CM4AI KOLF21J CRISPRi Gene Perturbation Atlas, Harmonizome

Up-regulated genes (225):
SPDEF, PSTPIP1, CCDC159, LPAR5, TMPRSS7, IPMK, QKI, CLEC18A, CDK20, FER1L6, CEBPZOS, ARL14EPL, GATA3, TMDD1, FIGN, PRB3, HSPB2, PLGLB1, LEP, DCAF4L1, OR52P1, HAP1, SERPINB4, NMBR, PLET1,
OMA1, KIF27, DCAF10, CTRL, MC1R, SPATA22, STPG3, TMCO5A, PTGER4, IL17C, SRMS, CBLIF, CHTF8, FLACC1, SLCO1B3, PPP1R14D, CCDC88C, EMCN, ASTN1, RUFY4, GCSAM, ERCC6L, ACSS1, C1orf146, TMEM185B,
F8A1, ZNF575, MORN5, EID2B, WFDC8, TTC16, SIGLEC15, MARCHF10, DEGS2, NR5A1, ITGAM, PPP2R3B, GRK7, GCNT3, WASHC3, CCDC174, PARVG, SPMIP7, ABHD1, AKR7A3, TP63, NOL8, PPP1R27, SLC16A8, ABCA13,
SLC16A11, SLC39A5, CATSPERZ, SLC36A3, ADGRG6, GMPPA, TUBA3E, ASPG, CEACAM6, PPP1R3D, SCN2B, OR52N2, TMEM225B, TMEM209, APOA1, ZNF346, DENR, BPTF, PEAK1, PCDHGB1, UFSP1, H4C1, GPD1, CFAP141, IL1A,
SSH2, NTHL1, NHERF4, CCL27, CBR3, TTC22, NUDT21, GRIN1, GOLGA8H, FIBIN, PSORS1C2, TMEM86A, IL17REL, NPIPA5, PGM5, NPIPB6, AKR1C2, CNTN3, BTBD18, ABI3BP, SPATA25, PRR12, ATAD1, EXOC1L, FXYD3,
SLC52A1, LRRC66, CIROZ, PRSS35, COPS9, CACNB3, DYDC1, DMKN, GOLGA6L4, METTL25, MYO7A, TPST2, SGCZ, GPR183, SLC26A4, NHLRC1, PTPN6, FITM2, LAIR1, CFP, OR51M1, FOXJ1, HSPB6, HTR4, SLAMF1,
SYTL4, SLCO2B1, PAX6, KMO, KLRF1, KCNE4, NICN1, ANKK1, FAM81B, GABRA2, CPT2, VXN, LAMP5, CLUL1, DMBT1, TNFSF13B, ADAM11, LOC124901449, PLIN5, CPLX4, UGT1A8, ANKRD20A1, MAP9, PCDHAC2, KCNF1,
PCDHGA9, GPR26, CPNE7, ATF7IP2, SIRT3, CDC25A, SLC4A9, PNLIPRP3, MEIKIN, TDRD10, SETSIP, AIFM3, NPEPPS, FBXL3, CLDN12, CCL15, RUNDC3B, CH25H, TNFRSF10A, UCP3, DEPP1, FBXO40, DRAM1, MMP19, MADCAM1,
IFNGR2, OBI1, ITGAE, DBT, HNMT, PRB1, PIH1D2, WNT16, HTR1B, BDP1, RNF39, SIPA1L2, SPAG6, TBX20, ABRA, GOLGA6A, ITGB3, MYO16, TACR2, VWF, SERPINB3, LRRC73, PFN4, IHO1, DCST1
